Genes Down-Regulated In NLS144 Changed Genes In Cerebellum Of 10 Mon S46 HD Mice GSE3248
Mus musculus, Enrichr library HDSigDB Mouse 2021

Study: GSE3248
Set type: gene signatures collected for Huntington's disease research
Resource: https://www.hdinhd.org/

Genes (21):
- Nptx1 (neuronal pentraxin 1)
- Pcp4 (Purkinje cell protein 4)
- Kcnma1 (potassium large conductance calcium-activated channel, subfamily M, alpha member 1)
- Sptbn2 (spectrin beta, non-erythrocytic 2)
- Slc1a6 (solute carrier family 1 (high affinity aspartate/glutamate transporter), member 6)
- Igfbp5 (insulin-like growth factor binding protein 5)
- Xist (inactive X specific transcripts)
- Fam107b (family with sequence similarity 107, member B)
- Ptpn22 (protein tyrosine phosphatase, non-receptor type 22 (lymphoid))
- Ppp1r17 (protein phosphatase 1, regulatory subunit 17)
- Tmem119 (transmembrane protein 119)
- Rgs8 (regulator of G-protein signaling 8)
- Pvalb (parvalbumin)
- Kalrn (kalirin, RhoGEF kinase)
- Atp2a3 (ATPase, Ca++ transporting, ubiquitous)
- Homer3 (homer scaffolding protein 3)
- Nsg1 (neuron specific gene family member 1)
- Sycp1 (synaptonemal complex protein 1)
- Itpr1 (inositol 1,4,5-trisphosphate receptor 1)
- Inpp5a (inositol polyphosphate-5-phosphatase A)
- Aldoc (aldolase C, fructose-bisphosphate)
